CPC017 ASC 24H-cinobufagin-10.0
Homo sapiens, Enrichr library LINCS L1000 Chem Pert

Set type: genes differentially expressed after treatment with a drug or compound
Resource: https://clue.io/

Up-regulated or higher (187):
A2M A4GALT ACRV1 ACTB ADAMTS7 ADCYAP1 ADRA1A AHNAK ANGPTL2 ANKRD12 ANKRD36BP2 ANP32A AOC4P APOO AQP1 ARG2 ARHGAP28 ARL6IP4 ASB4 ASXL2 ATG4B ATP2A3 ATP6V0A2 ATXN10 B3GALNT1
BAG4 BBIP1 BCL7C BEX4 BRD3OS BTG1 BTN2A2 C1orf116 CA5BP1 CACNA1D CASP4 CBX3 CCDC6 CCL25 CCND2 CD93 CDK4 CDKN2A CEACAM1 CENPF CEP104 CFH CHAF1A CHTOP CNTNAP2
COA1 COL6A3 CRKL CSF3R CSNK2A1 CTBP1 CTDP1 CYP39A1 DBI DCN DCTD DDB1 DDX28 DDX4 DENND6B DNAAF2 DPM2 DTNA DUSP3 DYRK1B EED ELAC2 ELF5 ERBB3 EVL
EYA1 F8 FAM234B FAM53C FBXO42 FBXW10B FCER2 FGF6 FOXF1 FXYD3 GDF2 GFRA2 GIN1 GMCL1 GOLGA1 GPR107 GREM2 GTPBP3 GUCY1B1 GYS1 H2BC4 HAVCR1 HCG4B HERC6 HIC2
HNF4G HTATSF1 ICAM1 IGHM IL16 INKA2 ITCH ITGB1 ITGB5 KAT6A KCNK1 KCNS3 KDM3A KDM4B KERA KLHL26 KLHL35 KRT4 L1CAM LAMB4 LCK LIMCH1 LMO4 LOX LSM14A
LSR MACF1 MATR3 MBNL1 MPIG6B MTERF4 MYL9 NALF2 NFE2L2 NPAS2 NPHS1 NR0B2 NR1H2 NTRK2 NUP93 NUSAP1 ODR4 OPRM1 OTOF P4HA2 P4HTM PKLR PLXDC1 PLXNA1 PNKP
PNP PPP1CC PPP2R5B PSIP1 PTK2B PTMA RAB11FIP2 RAD50 RBMS1 RREB1 SCYL3 SERPINA6 SFI1 SFN SGCB SLC26A1 SLC30A3 SMARCC1 SMC1A SOX11 STUB1 SZRD1 TAF1A TAF6 TIMP2
TMCC1 TMEM97 TMT1A TNPO2 UBQLN2 VAT1 VWA7 WASHC3 WNT7A WSB2 XPNPEP1 ZKSCAN5

Down-regulated or lower (195):
ABCC3 ABO ACHE ACSL5 ACTN1 ADH5 ADI1 AFM AKAP1 AKAP10 AKAP7 AKAP9 AKR1C1 AKR7A3 ALDH4A1 ANGEL2 ANK2 AP3D1 APOBEC3G APOC4 APOD APRT ARMC9 ARPP19 ASGR2
ASH1L ATF4 ATP2A3 ATP2B2 ATP2C1 ATP5PD ATP7A ATRAID ATRX B3GALT1 B3GNT4 B4GALT1 BCR BOLA1 BRCA2 BUB1 C14orf93 C19orf53 CALM1 CANT1 CASQ2 CCDC144A CCHCR1 CCL5 CCR9
CD164 CD3E CD52 CD84 CD9 CDC14B CDKL3 CENPC CFAP410 CHRNG CLDN18 CNGB1 COCH COMMD4 CORO1A COX5A CR2 CREB1 CREM CRYGA CRYGB CRYGC CRYZ CSF2RA CSNK2A1
CSPG4 CSTF1 CTNNA1 CYLD CYP2W1 DBP DCAF6 DCC DDR1 DDX17 DIAPH1 DIDO1 DIO3 DLEC1 DLGAP4 DMAC2 DNAJB2 DNAJC22 DSG2 DST DTX2 DUSP22 EDN3 EEF1A1 EEF1D
EEF1G EFCAB14 EHF EHMT1 EIF3M ELAVL4 ELF2 EML3 EMP1 EPRS1 EPS15L1 EVA1B FAM135A FASTKD2 FBXL6 FIS1 FUBP1 FXR2 GABPB1-IT1 GALNT10 GART GDF11 GGA1 GHR GJA4
GJB3 GLOD4 GMDS GNG5 GPATCH8 GRIN2D GRN H2BC8 HACD3 HBQ1 HDLBP HESX1 HFE HLA-DRB6 HMOX2 HS3ST3A1 HSD17B12 ID4 IFRD2 IHH IL22RA1 IL27RA IPPK JMJD7 KCNJ13
KDSR KIT LILRA5 LYRM1 MISP MOG MVB12B NAV2 NOSIP NUP133 NUP210 OXSM P2RY13 PACSIN3 PAK4 PECR PLA2G2E PLS1 PMM2 POLG2 PPFIBP1 PRDM14 PRR5 PSMG1 PTPRK
RAB27A RADX RERGL SNHG20 SPP1 SRC STXBP2 TBX10 TCAF1 TCF4 TGFBR2 TMEM258 TRIM2 UFM1 UTP25 VEGFB VIPAS39 WIPI1 ZDHHC6 ZNF821
